# Seminiferous Tubes Stage Spermatogenesis GSE93327 2

Organism: Mus musculus
Source: Enrichr library RNAseq Automatic GEO Signatures Mouse
Set type: genes differentially expressed between conditions of a GEO RNA-seq study

Up-regulated or higher (250):
Abat, Abcd2, Abi3bp, AC139131.1, Ackr5, Actg-ps1, Ahnak, Akap17b, Akap9, Akr1c14, Akt3, Alcam, Amer1, Amotl1, Ank, Ank3, Ankrd17, Apc, Appl1, Arhgap20, Arrdc3, Arsi, Atf7, Atg101, AU015836,
Auts2, Bbs9, BC055324, Bcat1, Bdp1, Bend4, Bhlhb9, Bicd2, Birc6, Bod1l, Brwd3, Btbd3, Btnl10, Ca7, Calcoco1, Cbr1, Ccnd2, Cdc5l, Cdh1, Cdk1, Cdk7, Cdo1, Chchd2l2, Chd1, Chmp1b2,
Chordc1, Cnmd, Cnot6l, Cped1, Cpped1, Cul4b, Dcaf12l1, Dctd, Dhx9, Dixdc1, Dnm3, Dnmbp, Dnttip2, Dpy19l4, Dsp, Ecm2, Elovl2, Eml5, Erap1, Exoc4, F5, Fcrl2, Fer, Flrt1, Flvcr2,
Frmpd1, Fshr, Ftsj1, Gab3, Gart, Gatb, Gfpt2, Glce, Gm12912, Gm14452, Gm15732, Gm16409, Gm18588, Gm28437, Gm44821, Gm5403, Grb10, Gtf2b, Hapln1, Hba-a1, Hba-a2, Hbb-bs, Hbb-bt, Hcfc1, Hdhd2,
Hif1a, Hivep1, Hmgb3, Hsp90b1, Ibsp, Igfbp3, Inha, Ipo7, Ireb2, Itm2a, Itsn1, Kat6a, Kdm5b, Klf12, Klhl20, Klhl23, Klhl24, Kmt2c, Lactb, Lama3, Lamb1, Ldah, Lipa, Lpin2, Lratd1,
Lrp6, Mccc2, Mcee, Mcf2, Med12l, Med19, Med21, Mef2c, Hgf, Mfap3, Mia2, Mllt3, Mxd1, Myadm, Nab2, Nae1, Nat8f1, Nckap5, Ncoa1, Nono, Nop56, Npr3, Nrk, Nucleolin, Olfml2b,
Olfml3, P4ha1, Pak3, Pappa, Pard3b, Pcca, Pcgf3, Pcyt1b, Pdgfc, Pdgfra, Pdia4, Peg10, Peg3, Pik3ca, Pkn2, Pla2g4a, Plcb1, Plekhg1, Polr3a, Polr3g, Ppfibp2, Ppp1ccb, Ppt1, Prag1, Pramex2,
Psmd12, Ptprk, Racgap1, Rad21, Retsat, Rev3l, Rfxank, Ric1, Robo1, RP23-144N15.3, Rps6ka3, Rps7-ps3, Rsf1, Rtf1, Scara5, Serbp1, Serpina5, Sgk3, Shbg, Sin3a, Slc24a2, Slc26a10, Slc26a2, Slc26a7, Slf2,
Smarca1, Smarcad1, Smc3, Smg8, Sowahc, Spaar, Sparcl1, Srek1ip1, Srgap3, Srsf19, St8sia1, Suclg1, Sult1a1, Syncrip, Tab3, Tanc2, Tbc1d8, Tbl1x, Tbx22, Tcf20, Thbs1, Tmem100, Tmem47, Tmem72, Tnik,
Tnpo3, Top2b, Tox, Tprkb, Trpc3, Trpc5os, Tubb5, Usp37, Usp53, Vcpip1, Vps37a, Vsig1, Wdr19, Wnk3, Xylt1, Zbtb39, Zdhhc9, Zfp108, Zfp141, Zfp27, Zfp605, Zfp708, Zfp976, Znhit6, Zxda

Down-regulated or lower (250):
1700056E22Rik, A730049H05Rik, Abca4, Acbd6, Acox3, Actn1, Adam1a, Adgra2, Adra1d, Agt, Aifm3, Ak1, Als2cl, Ampd3, Ankrd54, Ano8, Anxa3, Aplp1, Arhgdig, Arl6ip5, Asic2, Azin2, B330016D10Rik, Bag1, Bbc3,
BC034090, Bdh1, Bhlhe41, Bok, C1qtnf6, C7, Cacnb3, Cacng5, Calm3, Capn11, Card10, Cbln4, Ccdc134, Ccdc88b, Ccl8, Cd74, Cd9, Cenpv, Chpf2, Chrd, Cib1, Clca3a1, Clec2i, Clic5, Cln6,
Cmtm7, Col9a3, Cpeb2, Crim1, Csgalnact1, Cuedc1, Cxadr, Cxcl13, Cyb561, Cystm1, Dab2ip, Dctn2, Ddt, Dhx58, Dnaaf8, Dnajb2, Dram1, Dtnb, Egf, Elavl3, Nbl1, Epcam, Ephb4, Epn3, Erbb3,
Fam177a2, Fam193b, Fam219a, Fam228a, Fam78b, Fbln1, Fbxw5, Fggy, Flot2, Fstl1, Fstl3, Fut4, Gadd45a, Gde1, Gfap, Gimap3, Gm10644, Gm15459, GM17661, Gm19345, Gm8334, Gpha2, Gpr137, Grik5, Grina,
Gtpbp3, Guk1, H2-Aa, Habp4, Hdac7, Hepacam, Hid1, Hoga1, Hspa12a, Htatip2, Htra3, Il17ra, Il2rb, Il4ra, Irx2, Itga9, Izumo4, Kif19b, Kifc3, Kit, Kpna2rt, Krt18, Lamc2, Lbh, Lgals1,
Lrp11, Ltbp3, Luc7l2, Ly6e, Map1lc3a, Gckr, Mcrip1, Med28, Memo1, Mfsd2b, Micall1, Mmel1, Mmp23, Mmp24, Msrb3, Mx2, Myrf, Nat8, Nat8f4, Nectin1, Nedd9, Nod1, Nol4l, Noxo1, Nptx2,
Nr2f6, Ocel1, P2ry2, Pabpc1l, Pcdhac2, Pdgfa, Peg12, Pemt, Pgp, Pithd1, Pkp2, Plch2, Plppr2, Plscr1, Plvap, Plxdc1, Pnpo, Pou6f1, Ppip5k1, Ppm1h, Psmd8, Ptgds, Ptges2, Pth1r, Ptprf,
Rab15, Rab3ip, Rabac1, Ranbp17, Rarb, Rasl10b, Rcc1l, Rgs11, Rims2, Rps7, Rtn1, Sbno2, Scn1b, Scube2, Sdc1, Selenom, Sema3b, Sema3d, Serinc5, Sfrp1, Shisa4, Slc12a7, Slc16a10, Slc25a33, Slc26a8,
Slc2a8, Slc31a2, Slc35c1, Slc37a1, Slc4a8, Slc9a8, Sncb, Snhg11, Spef1l, Sphkap, Spint2, Spock1, Spsb4, Stac2, Stambpl1, Stk10, Stxbp2, Sult2b1, Sv2c, Syngr1, Syt12, Tcirg1, Tcta, Tgm2, Them6,
Thpo, Tmem102, Tmem268, Tmem51, Tnfrsf12a, Tppp3, Trac, Trafd1, Trdn, Trib3, Trim2, Trpc1, Tspan4, Ttc9, Tuba4a, Ufc1, Unc13a, Usp43, Vamp8, Wls, Wnt4, Wwtr1, Ydjc, Zbtb42, Zdhhc4

Study: GSE93327
